Gene set: Aa Low Diet Fed GSE115683 1
Species: Mus musculus
Database: Enrichr library RNAseq Automatic GEO Signatures Mouse
Study: GSE115683
Set type: genes differentially expressed between conditions of a GEO RNA-seq study

Up-regulated or higher (250):
4930562C15Rik, 9030619P08Rik, Abcd2, Abcd3, Abhd6, Acer3, Acnat2, Aco2, Acot3, Acot4, Adgra3, Agmo, Alpl, Ankrd40, Apcs, App, Aqp3, Arhgdia, Arhgef2, Arhgef7, Arl8b, Avpr1a, Bace1, BC035947, BC089597,
Bcl2l13, Bhlhb9, Bkgd, Bmi1, Btbd1, Bysl, Ca2, Cables1, Cadm1, Caprin1, Cbr1, Ccni, Cd38, Cd44, Cdkn1a, Cdkn2c, Cdpf1, Cerk, Cerkl, Cers6, Ces1d, Ces2g, Cfap53, Chd1l, Chka,
Chp1, Clic4, Cnst, Col11a2, Corin, Crat, Crip2, Crybg3, Cs, Cyp17a1, Cyp39a1, Cyp3a11, Cyp4a14, Cyp4a31, Cyp4a32, D130043K22Rik, Dcdc2c, Ddhd2, Ddit4, Ddx39a, Dennd2b, Desi2, Dlat, Dnajc25, Dph6,
Dpp9, Dtx4, Dynll1, Eci2, Elovl5, Eno1, Ephb4, Epop, Ermp1, Etfdh, Fam124a, Fitm2, Fkbp14, Fkrp, Fmo3, Fmo4, Foxp2, Galnt6, Gde1, Gfod2, Gk, Gm10108, Gm10275, Gm11843, Gm13092,
Gm14822, GM20388, Gm6967, Gm8172, Gm9797, Gpat3, Gpat4, Gpatch4, Gpd2, Gpi1, H2bc21, Hacl1, Hsd11b1, Hsdl2, Idh3a, Igf2bp2, Irf2bp2, Itga4, Itih2, Kcnab3, Kcnt2, Kctd6, Kdsr, Khk, Lepr,
Lgals4, Lrfn3, Map4k4, Mat2a, Mefv, Mgll, Micu1, Mme, Mmp14, Mtfp1, Mthfd1l, Mxd3, Naa20, Nceh1, Nf2, Nfe2l1, Niban1, Nid2, Nnt, Nt5c2, Ntm, Nudt15, Nup62cl, P2ry1, P2ry14,
P3h4, Pals2, Pank1, Pcp4l1, Pex11a, Pex19, Pigl, Pigq, Plekha1, Plekha8, Plin5, Plppr1, Pnpla2, Postn, Ppp1r14b, Ppp2r2d, Prelid3b, Prlr, Prr22, Ptma, Pxmp4, Qpct, Rab11fip4, Rab30, Rack1,
Rad54b, Rbfox2, Rbm14, Rbm3, Rnf144a, RP23-220F20.2, RP24-560O24.2, Rpl15-ps3, Rpl22l1, Rpl23, Rpl23a, Rpl26, Rpl27-ps3, Rpl3, Rpl30-ps10, Rpl39, Rpl4, Rps12-ps3, Rps24, Rps4x, Rps5, Rps6-ps4, Rps7, Rps7-ps3, Rpsa,
Rtn4, Sco2, Scyl2, Septin11, Serpina7, Sf3b3, Sfpq, Sgk1, Sgms1, Sik3, Slc16a1, Slc16a7, Slc18b1, Slc22a26, Slc25a12, Slc25a34, Slc34a2, Slc35g1, Slc4a4, Slc52a2, St3gal2, St3gal5, Stt3b, Sybu, Tacc2,
Tars1, Tbc1d8, Tenm3, Tgoln1, Thap12, Tmem82, Tpt1, Tpt1-ps3, Trmt9b, Trpv2, Tymp, Ube2n-ps1, Ube2v2, Ugt1a9, Usp6nl, Vdac2, Vldlr, Vmn2r3, Vmp1, Vnn3, Vps41, Ybx1, Zbtb37, Zc3h13, Zfp972

Down-regulated or lower (250):
Abcc3, Abhd14a, Abhd3, Ablim2, Acadsb, Acp3, Acss2, Acy3, Adgrf1, Adrb3, Agrn, Ahnak2, Aifm3, Akr1c14, Akr1c19, Aldh7a1, Amdhd2, Angel1, Ank3, Anxa7, Aox1, Aox3, Apol9a, Apol9b, Arhgef16,
Arl16, Atp11a, Bahd1, Bdh2, Bhlhe41, Blnk, Bmf, C6, C9, Ca5a, Capn8, Casp3, Cbx7, Cc2d1a, Ccdc149, Ccl9, Cd276, Ces2a, Ces2c, Cfap119, Cfhr1, Chpt1, Cib2, Cib3, Clic5,
Col1a1, Col27a1, Coq8b, Cryl1, Cyp27a1, Cyp2d12, Cyp2d9, Cyp2f2, Cyp2r1, Cyp4a12a, Cyp4a12b, Cyp4f13, Cyp4f15, Cys1, Dct, Ddx60, Degs1l, Dhrs1, Dop1b, Dpy19l3, E2f1, Eef2k, Eif4a2, Emp2, Ephx1,
Etnppl, Fam47e, Farp2, Fbln1, Fbxo40, Fbxo7, Fdxr, Fgfr1, Fn3k, Ftl1-ps1, Gapdhrt, Gas2, Gas6, Gas7, Gbp10, Gcnt4, Gemin4, Gm2574, Gm5138, Gnai1, Gpc1, Gpnmb, Gprc5c, Grid1, Grina,
Gsap, Gsn, Gsta2, Gsta4, Gstp1, Gstp2, Gvin1, H2-Q1, Habp4, Haghl, Htra3, Hunk, Ido2, Ifi27, Ifi44, Ifih1, Inf2, Insig1, Invs, Irf7, Izumo4, Kcnab1, Kcp, Kctd15, Klc4,
Klhdc3, Krt18, Krt8, Lama3, Ldhd, Loxl1, Lrit1, Lrit2, Lrrc3, Lrsam1, Ltbp3, Map2k3, Mapk15, Marcksl1-ps4, Mettl22, Mia3, Micu2, Mier2, Mmp15, Mmp19, Mocos, Mov10, Mpv17l, Mras, Msmo1,
Mup12, Mup20, Mup21, Mup3, Myh10, Myh14, Nap1l3, Nat8f5, Ncam2, Ngef, Nherf1, Noxo1, Nr2f2, Ntrk2, Oas1a, Oas1c, Oasl1, Orm1, Os9, Osbpl3, Paip2b, Parp12, Pcsk9, Pdgfa, Pfkm,
Pigr, Plcxd1, Plekhg6, Plk2, Pltp, Pou2af2, Ppl, Prnp, Psenen-ps, Ralgps1, Rarres1, Rasa3, Rd3, Rdh5, Robo1, Rorc, Rtp4, Saa4, Sack1a, Serpina1e, Serpine2, Sh3bp2, Shf, Slc10a2, Slc13a5,
Slc22a4, Slc33a2, Slc67a1, Snhg11, Spint2, Sqle, Srr, Sugct, Sulf2, Svep1, Sytl1, Tap1, Tapbp, Tcea3, Teddm2, Tert, Tff3, Them7, Tiam2, Tifa, Tkfc, Tm7sf2, Tmem119, Tmem19, Tmem86a,
Tmt1a, Lcp1, Tram1, Treh, Trim37, Tspan3, Tspan8, Tspan9, Ttc21b, Tuft1, Tyk2, Ube2u, Ubqln2, Ugdh, Ugt1a6a, Ugt1a6b, Ugt2b1, Ugt2b5, Vangl1, Vars2, Wfdc2, Wt1, Wwtr1, Xirp1, Zap70
